Organism: Homo sapiens
Source: Enrichr library Table Mining of CRISPR Studies
Set type: hits from tables of published CRISPR screens

Genes (18):
ABCG2, ADAM23, CCNA1, CCND2, CSF1, CST6, FOXA1, GRB7, ID1, IGFBP3, MMP9, MUC1, PYCARD, RARB, SFN, SLIT2, TFF3, THBS1

Set: Adk mda mb line knockdown, PMC6944449 (Table1)
Study: PMC6944449
